Organism: Homo sapiens
Source: Harmonizome dataset Tahoe Therapeutics Tahoe 100M Perturbation Atlas
Set type: drug perturbation
Association: gene-drug perturbation associations by differential expression of gene following drug perturbation
Measurement: gene expression by RNA-seq

Increased expression (100):
EFNA5 TRIO LIMCH1 GBE1 DST HERC4 KYNU GDA PDE10A CRIM1 MYOF TGFBR1 SAMD4A GPRC5A SMOC1 SRGAP1 PTEN FLNB DOCK4 INTS6 MCL1 TBC1D8 EPB41L3 FNDC3B ABL2
FMNL2 BIRC6 DNER ZSWIM6 ASPH VCL SMAD2 PDLIM5 CARD16 PCBP2 PM20D1 ELL2 CXCL8 CNOT1 MAML3 JMJD1C PTK2 MCTP1 FNIP1 CTIF COPA NBAS RUNX1 LAMA1 AKT3
PPFIBP1 PSME4 MDM2 CHD1 PUM2 ATP13A3 PLCB4 ATP1B3 WDR43 SPOCK1 LRPPRC USP9X RTN4 USP34 NPAS2 COL4A6 ARIH1 MON2 NEK7 TEAD1 MSN ZCCHC7 ADARB1 ASCC3 ANKRD17
ZNF638 GPC6 COG5 HELZ PABPC1 MARCHF1 ERC1 HDAC4 RNF145 TXNRD1 BTAF1 LUC7L3 SFPQ TRA2A AKAP13 HNRNPC STRN3 AGAP1 HUWE1 MBD5 HIVEP2 NCKAP1 FLRT2 KDM4C AGTPBP1

Decreased expression (100):
FN1, CD55, VIM, PDE4D, GAPDH, TPT1, PTMA, TMSB10, RPLP1, RPS6, COL5A2, RPS8, CYP1B1, RPS24, RPL31, RPL12, RPL35A, FTL, RPS12, RPL37A, RPL26, RPS19, WARS1, IFIT3, PITPNC1,
PDE3A, SOX4, RPL19, RPL34, RPL36A, HLA-B, B2M, RPLP0, HSP90B1, RPS23, RPS27A, RPS27, ENO1, SLC39A8, IFIH1, CTSL, RPS3, RPS14, RPL23, TM4SF1, RPL37, RPL38, CDH13, RPLP2, DPP10,
RPS21, S100A6, HLA-A, RPL7A, RPS16, RPL9, RPS29, INHBA, STC1, ERC2, RPS13, PLCB1, RPS25, RGS2, OASL, S100A10, TBXT, RACK1, BZW1, RPS17, RPL11, RPL36, RPL35, P3H2, GNAS,
SEMA3A, PGK1, ZC3HAV1, LSAMP, TFPI2, TMX4, TMSB4X, PRSS23, EIF1, UNC5D, TENM3, UBC, SLC7A2, TGFBI, FOXC1, KIAA0825, RPL32, TPM4, SRGN, ITGA2, CCDC68, RPS11, ADAMTS6, KPNB1, ASTN2

Gene list: Acetohexamide_NCI-H460
Acetohexamide perturbation in NCI-H460 cell line (Tahoe Therapeutics)
